Gene list: LJP006 LNCAP 3H-GSK-2126458-0.04
Species: Homo sapiens
Database: Enrichr library LINCS L1000 Chem Pert
Set type: genes differentially expressed after treatment with a drug or compound
Resource: https://clue.io/

Up-regulated or higher (32):
- CRABP1 (cellular retinoic acid binding protein 1)
- ALDH1A3 (aldehyde dehydrogenase 1 family member A3)
- MT1X (metallothionein 1X)
- TIMP3 (TIMP metallopeptidase inhibitor 3)
- SCYL3 (SCY1 like pseudokinase 3)
- PRDX4 (peroxiredoxin 4)
- DSE (dermatan sulfate epimerase)
- HLA-DQA1 (major histocompatibility complex, class II, DQ alpha 1)
- RARRES2 (retinoic acid receptor responder 2)
- KDM3A (lysine demethylase 3A)
- CXCL8 (C-X-C motif chemokine ligand 8)
- SOX4 (SRY-box transcription factor 4)
- MBNL2 (muscleblind like splicing regulator 2)
- OBSL1 (obscurin like cytoskeletal adaptor 1)
- PCSK6 (proprotein convertase subtilisin/kexin type 6)
- MAP7 (microtubule associated protein 7)
- NDRG2 (NDRG family member 2)
- KLF9 (KLF transcription factor 9)
- CHI3L1 (chitinase 3 like 1)
- RPL38 (ribosomal protein L38)
- FGG (fibrinogen gamma chain)
- HBP1 (HMG-box transcription factor 1)
- GAS1 (growth arrest specific 1)
- SERPINA3 (serpin family A member 3)
- HP (haptoglobin)
- CLEC2B (C-type lectin domain family 2 member B)
- CD59 (CD59 molecule (CD59 blood group))
- H2BC5 (H2B clustered histone 5)
- ELN (elastin)
- SELENOP (selenoprotein P)
- CPE (carboxypeptidase E)
- HLA-DQB1 (major histocompatibility complex, class II, DQ beta 1)

Down-regulated or lower (34):
- AGR2 (anterior gradient 2, protein disulphide isomerase family member)
- ALDOB (aldolase, fructose-bisphosphate B)
- CDC25A (cell division cycle 25A)
- CDC42 (cell division cycle 42)
- CDH1 (cadherin 1)
- CRYBG1 (crystallin beta-gamma domain containing 1)
- DACH1 (dachshund family transcription factor 1)
- DDC (dopa decarboxylase)
- DDIT4 (DNA damage inducible transcript 4)
- DEFA5 (defensin alpha 5)
- GATA3 (GATA binding protein 3)
- GDF15 (growth differentiation factor 15)
- GNAS (GNAS complex locus)
- H2AX (H2A.X variant histone)
- HLA-DQA1 (major histocompatibility complex, class II, DQ alpha 1)
- HLA-DRA (major histocompatibility complex, class II, DR alpha)
- IGFBP5 (insulin like growth factor binding protein 5)
- LGALS3 (galectin 3)
- MAT2A (methionine adenosyltransferase 2A)
- MME (membrane metalloendopeptidase)
- OLFM4 (olfactomedin 4)
- PDZK1 (PDZ domain containing 1)
- PHLDA2 (pleckstrin homology like domain family A member 2)
- PLAAT3 (phospholipase A and acyltransferase 3)
- PMAIP1 (phorbol-12-myristate-13-acetate-induced protein 1)
- POLG2 (DNA polymerase gamma 2, accessory subunit)
- RBM15B (RNA binding motif protein 15B)
- RPP38 (ribonuclease P/MRP subunit p38)
- RRS1 (regulator of ribosome synthesis 1)
- SCNN1A (sodium channel epithelial 1 subunit alpha)
- SMC1A (structural maintenance of chromosomes 1A)
- SPP1 (secreted phosphoprotein 1)
- TGFA (transforming growth factor alpha)
- UBE2S (ubiquitin conjugating enzyme E2 S)
